Organism: Homo sapiens
Source: Harmonizome dataset LINCS L1000 CMAP Signatures of Differentially Expressed Genes for Small Molecules
Set type: small molecule perturbation
Association: gene-small molecule associations by differential expression of gene following small molecule perturbation
Measurement: gene expression by L1000 assay

Increased expression (42):
- HSPA6 (heat shock protein family A (Hsp70) member 6)
- GCLM (glutamate-cysteine ligase modifier subunit)
- HMOX1 (heme oxygenase 1)
- DNAJB1 (DnaJ heat shock protein family (Hsp40) member B1)
- MAPKAPK5 (MAPK activated protein kinase 5)
- CST1 (cystatin SN)
- LIMCH1 (LIM and calponin homology domains 1)
- 1060P11.3
- ABCC1 (ATP binding cassette subfamily C member 1 (ABCC1 blood group))
- COMP (cartilage oligomeric matrix protein)
- TRIM16 (tripartite motif containing 16)
- SPOCK1 (SPARC (osteonectin), cwcv and kazal like domains proteoglycan 1)
- MAFB (MAF bZIP transcription factor B)
- CBR3 (carbonyl reductase 3)
- CXCL8 (C-X-C motif chemokine ligand 8)
- DDIT4 (DNA damage inducible transcript 4)
- TXNRD1 (thioredoxin reductase 1)
- AKR1B10 (aldo-keto reductase family 1 member B10)
- CD99 (CD99 molecule (Xg blood group))
- AKR1B1 (aldo-keto reductase family 1 member B)
- NUPR1 (nuclear protein 1, transcriptional regulator)
- IRS2 (insulin receptor substrate 2)
- HSPA8 (heat shock protein family A (Hsp70) member 8)
- REG1A (regenerating family member 1 alpha)
- PSAT1 (phosphoserine aminotransferase 1)
- ASNS (asparagine synthetase (glutamine-hydrolyzing))
- UCHL1 (ubiquitin C-terminal hydrolase L1)
- FOSL1 (FOS like 1, AP-1 transcription factor subunit)
- GCLC (glutamate-cysteine ligase catalytic subunit)
- DDIT3 (DNA damage inducible transcript 3)
- HCAR3 (hydroxycarboxylic acid receptor 3)
- CYP1A1 (cytochrome P450 family 1 subfamily A member 1)
- VEGFA (vascular endothelial growth factor A)
- ABHD4 (abhydrolase domain containing 4, N-acyl phospholipase B)
- FTH1 (ferritin heavy chain 1)
- TSKU (tsukushi, small leucine rich proteoglycan)
- HSPA1A (heat shock protein family A (Hsp70) member 1A)
- AKR1C2 (aldo-keto reductase family 1 member C2)
- AKR1C1 (aldo-keto reductase family 1 member C1)
- EPHX1 (epoxide hydrolase 1)
- SLC7A11 (solute carrier family 7 member 11)
- S100A2 (S100 calcium binding protein A2)

Decreased expression (25):
A2M ADH1B BMI1 C7 CA2 CCNE2 CD200 CXCL12 DAPK1 FGFR4 FMO2 GNAS GRB14 INSIG1 KRT14 KRT19 LSS MARCKS MARCKSL1 MYH10 PNN SLPI SQLE TGFBR2 TRPS1

Set: BRD-A58924247_2-[(chloroacetyl)(4-methoxyphenyl)amino]-N-cyclohexyl-2-pyridin-3-ylacetamide_MCF7_6.0_h_10.0_um
